Organism: Homo sapiens
Source: Harmonizome dataset LINCS L1000 CMAP Signatures of Differentially Expressed Genes for Small Molecules
Set type: small molecule perturbation
Association: gene-small molecule associations by differential expression of gene following small molecule perturbation
Measurement: gene expression by L1000 assay

Increased expression (55):
ASS1, NDNF, MMP12, BGN, GSE1, FOSB, CTSZ, SQSTM1, TNFAIP3, SLC2A3, LTBP2, GAS6, PPP1R15A, H2BC8, EGR1, ADM, ZFP36, CHI3L1, HEPH, COMP, HSPA6, ACKR3, SFN, HSPH1, JUN,
CXCL8, KTN1, ATF3, DNAJB1, IGFBP2, RELB, BAG3, GLUL, JUNB, BTG2, MMP3, DOK5, ZNF331, PDGFRA, STC1, ADIRF, SULF1, ABAT, 1060P11.3, NR4A1, MFAP5, CXCL2, CD40, NDRG1, HMOX1,
NR4A2, BNIP3, FOLR1, ID4, DDIT4

Decreased expression (69):
AHR, AKAP12, AMD1, APMAP, ARL6IP1, ARL6IP5, ASPH, AURKA, BMI1, CBR3, CCNA2, CCND1, CCNF, CCNG1, CD58, CD74, CEMIP2, CLIC4, COASY, CTSH, CXCL13, DAG1, DCT, DLD, DNAJA3,
DUSP4, ERBB3, ERLIN1, ERLIN2, EXOSC4, FABP4, FABP5, GNAS, GTF2H1, HLA-DPB1, HLA-DRA, HLA-DRB1, HMGA2, IGSF3, INTS5, ITGB1BP1, JADE2, LAMB1, LMO2, LYPLA1, MET, MYCBP, NNMT, NPY, NRIP1,
NRN1, POLR2L, PPARG, PRPF4, PRSS23, RAD23B, SEC24A, SERPINB9, SLC25A46, SPARC, TBC1D16, TBC1D4, TBC1D8, TFAP2B, TFPI2, TLE1, TM9SF2, USP22, VEZF1

Gene set: BRD-A18725729_2-[(chloroacetyl)(4-chlorophenyl)amino]-N-cyclohexyl-2-(4-methoxyphenyl)acetamide_A375_6.0_h_10.0_um
